Set: diflorasone-4077
Species: Homo sapiens
Database: Enrichr library Old CMAP
Set type: genes differentially expressed after treatment with a drug or compound
Resource: http://www.broadinstitute.org/cmap/

Up-regulated or higher (100):
ABCA2, ABCC3, ANGPTL4, ANKH, ARID4B, ARTN, ASB1, ATP2B4, BBC3, BCL11B, C2CD2L, C8orf44, CALD1, CAMSAP1, CCDC177, CEMP1, CEP295, COMMD4, CTBP2, CYBB, CYP2C9, DBNDD1, DCAF11, DGCR8, DGKA,
DKFZP434C153, DUSP1, FOXN2, G3BP1, GABBR1, GDPD3, GLB1L, GNAQ, GPR17, HLCS, HSF1, ICOSLG, ID1, IL1RN, IL6R, INE1, INSR, JADE2, KIF13A, LRRFIP1, MAP2K7, MAPK11, MPP3, MST1, MT1H,
MT1HL1, NEAT1, NF1, NNMT, NPC1, NPIPB3, NPR2, NR2E3, NRF1, NRP2, NTNG1, PAPPA2, PBX2, PDLIM4, PITX2, PLAAT2, PLAT, PLCD1, PPIL2, PRELID3A, PTGS1, PTPN21, PTPRF, RAB3IL1, REPS1,
RNF122, RPS14, RRP12, SCAPER, SCNN1A, SEMG2, SERPINA7, SH2D3A, SIRAL2, SLC25A37, SLC45A2, SNTB1, SPRED2, SWAP70, SYCP2, SYN3, TFCP2L1, TNIK, TNS1, TRIM29, TSC2, UBR2, VGLL3, WSB1, ZNF334

Down-regulated or lower (100):
ZNF747, TASL, NAALAD2, TFDP3, CDADC1, C3AR1, EYA3, CNTFR, H3C1, PRSS53, SLC6A20, NOL4, DPYS, LOC100134017, TSPAN2, KHDRBS2, TCEAL2, IL1RAPL2, SLC5A2, FRS3, SNPH, RAB40A, CDON, ZNF280A, MTSS2,
NTSR1, FOXA1, GTF2A1, DRC8, IL24, FGF6, KANSL3, HSPB6, HAMP, INO80D, MTNAP1, FRMPD1, CLDN1, CNN1, KIAA0319L, IBA57, NGF, PKD1L1-AS1, TINAGL1, KDM5C, SCGB2A1, PLPPR1, XYLT2, NPPB, OR7E156P,
ARHGEF38, LDHC, ATP1A3, KRT31, CHRNA9, NPVF, CIDEB, LIME1, ARMCX4, ARHGEF26, BDKRB1, H2BC11, OSBP2, SLC9A2, NPR3, DNAH17, PBOV1, BRSK2, RAPSN, TUBA3C, PCDH12, CCDC102B, PDE6C, PDE6B, TPT1P8,
ABCG2, LPAR4, ASTN1, TBC1D8B, CRMP1, NIPAL2, IL17RB, RBFOX1, LOXL3, TRMT9B, AKAP5, ANKRD7, SLC34A2, STEAP4, IL18R1, SCN1B, OR2F1, LRRC61, TM4SF5, SLC2A8, KCNS1, CCDC186, COX6A2, LRRK1, KLF1
